# CPC012 HT29 6H-BRD-K10010115-10.0

Organism: Homo sapiens
Source: Enrichr library LINCS L1000 Chem Pert
Set type: genes differentially expressed after treatment with a drug or compound
Resource: https://clue.io/

Up-regulated or higher (23):
- ABCA5 (ATP binding cassette subfamily A member 5)
- ABCA6 (ATP binding cassette subfamily A member 6)
- ADCYAP1 (adenylate cyclase activating polypeptide 1)
- ALDH7A1 (aldehyde dehydrogenase 7 family member A1)
- BCKDHB (branched chain keto acid dehydrogenase E1 subunit beta)
- BNIP3 (BCL2 interacting protein 3)
- BRD3OS (BRD3 opposite strand)
- CAPRIN1 (cell cycle associated protein 1)
- CARMIL1 (capping protein regulator and myosin 1 linker 1)
- CCDC144A (coiled-coil domain containing 144A)
- CFH (complement factor H)
- CRTC3 (CREB regulated transcription coactivator 3)
- CRY2 (cryptochrome circadian regulator 2)
- DECR2 (2,4-dienoyl-CoA reductase 2)
- DPM2 (dolichyl-phosphate mannosyltransferase subunit 2, regulatory)
- EPN2 (epsin 2)
- GAPDH (glyceraldehyde-3-phosphate dehydrogenase)
- GPALPP1 (GPALPP motifs containing 1)
- GPD2 (glycerol-3-phosphate dehydrogenase 2)
- ICAM3 (intercellular adhesion molecule 3)
- IKBKB (inhibitor of nuclear factor kappa B kinase subunit beta)
- KLK13 (kallikrein related peptidase 13)
- PLS1 (plastin 1)

Down-regulated or lower (4):
- IFNA2 (interferon alpha 2)
- MAPKAPK2 (MAPK activated protein kinase 2)
- KCNJ12 (potassium inwardly rectifying channel subfamily J member 12)
- ASGR1 (asialoglycoprotein receptor 1)
